Gene set: CPC013 MCF7 6H-s1057-10.0
Species: Homo sapiens
Database: Enrichr library LINCS L1000 Chem Pert
Set type: genes differentially expressed after treatment with a drug or compound
Resource: https://clue.io/

Up-regulated or higher (85):
- DR1 (down-regulator of transcription 1)
- CYP3A7 (cytochrome P450 family 3 subfamily A member 7)
- ZWINT (ZW10 interacting kinetochore protein)
- ESR1 (estrogen receptor 1)
- HCRT (hypocretin neuropeptide precursor)
- CYP2A7 (cytochrome P450 family 2 subfamily A member 7)
- GPR137 (G protein-coupled receptor 137)
- CR2 (complement C3d receptor 2)
- CDH3 (cadherin 3)
- BNIP3 (BCL2 interacting protein 3)
- ADH5 (alcohol dehydrogenase 5 (class III), chi polypeptide)
- HNRNPAB (heterogeneous nuclear ribonucleoprotein A/B)
- CARMIL1 (capping protein regulator and myosin 1 linker 1)
- SH3BP5 (SH3 domain binding protein 5)
- NPR2 (natriuretic peptide receptor 2)
- DKK3 (dickkopf Wnt signaling pathway inhibitor 3)
- PCGF2 (polycomb group ring finger 2)
- AK2 (adenylate kinase 2)
- HEMK1 (HemK methyltransferase 1, mitochondrial release factors N(5)-glutamine)
- GYG2 (glycogenin 2)
- GPR22 (G protein-coupled receptor 22)
- HOXA1 (homeobox A1)
- CBFA2T2 (CBFA2/RUNX1 partner transcriptional co-repressor 2)
- FAIM (Fas apoptotic inhibitory molecule)
- FBXO9 (F-box protein 9)
- HNF4G (hepatocyte nuclear factor 4 gamma)
- AKIRIN2-AS1
- YME1L1 (YME1 like 1 ATPase)
- RAC2 (Rac family small GTPase 2)
- CLDN7 (claudin 7)
- BLVRB (biliverdin reductase B)
- FZD3 (frizzled class receptor 3)
- NAXD (NAD(P)HX dehydratase)
- DTNB (dystrobrevin beta)
- SORBS3 (sorbin and SH3 domain containing 3)
- COL10A1 (collagen type X alpha 1 chain)
- FOXC2 (forkhead box C2)
- GAPDH (glyceraldehyde-3-phosphate dehydrogenase)
- ATP2B3 (ATPase plasma membrane Ca2+ transporting 3)
- DSG2 (desmoglein 2)
- MCM3 (minichromosome maintenance complex component 3)
- BCLAF1 (BCL2 associated transcription factor 1)
- CFH (complement factor H)
- CEP72 (centrosomal protein 72)
- APBB1 (amyloid beta precursor protein binding family B member 1)
- CACNG4 (calcium voltage-gated channel auxiliary subunit gamma 4)
- DDR2 (discoidin domain receptor tyrosine kinase 2)
- ATP2B1 (ATPase plasma membrane Ca2+ transporting 1)
- TLCD3A (TLC domain containing 3A)
- DBH (dopamine beta-hydroxylase)
- ITPR1 (inositol 1,4,5-trisphosphate receptor type 1)
- CCL25 (C-C motif chemokine ligand 25)
- LAP3 (leucine aminopeptidase 3)
- BHLHE40 (basic helix-loop-helix family member e40)
- CCR9 (C-C motif chemokine receptor 9)
- FBXO11 (F-box protein 11)
- AP2S1 (adaptor related protein complex 2 subunit sigma 1)
- SPAG7 (sperm associated antigen 7)
- AKR1A1 (aldo-keto reductase family 1 member A1)
- UTP14A (UTP14A small subunit processome component)
- SYK (spleen associated tyrosine kinase)
- ARID5B (AT-rich interaction domain 5B)
- CLPX (caseinolytic mitochondrial matrix peptidase chaperone subunit X)
- CAPN10 (calpain 10)
- LOXL3 (lysyl oxidase like 3)
- IQGAP1 (IQ motif containing GTPase activating protein 1)
- APOE (apolipoprotein E)
- DHRS7 (dehydrogenase/reductase 7)
- CACNG5 (calcium voltage-gated channel auxiliary subunit gamma 5)
- UBE2C (ubiquitin conjugating enzyme E2 C)
- ABCA5 (ATP binding cassette subfamily A member 5)
- ATXN10 (ataxin 10)
- CEP76 (centrosomal protein 76)
- CDC40 (cell division cycle 40)
- PTK2B (protein tyrosine kinase 2 beta)
- APEH (acylaminoacyl-peptide hydrolase)
- CACYBP (calcyclin binding protein)
- SMNDC1 (survival motor neuron domain containing 1)
- BAHCC1 (BAH domain and coiled-coil containing 1)
- ACO2 (aconitase 2)
- EXOG (exo/endonuclease G)
- BATF (basic leucine zipper ATF-like transcription factor)
- IVNS1ABP (influenza virus NS1A binding protein)
- PTGES (prostaglandin E synthase)
- AKR1B1 (aldo-keto reductase family 1 member B)

Down-regulated or lower (37):
- ABR (ABR activator of RhoGEF and GTPase)
- ACAA1 (acetyl-CoA acyltransferase 1)
- ALDH6A1 (aldehyde dehydrogenase 6 family member A1)
- APOBEC1 (apolipoprotein B mRNA editing enzyme catalytic subunit 1)
- ARID1A (AT-rich interaction domain 1A)
- BAHD1 (bromo adjacent homology domain containing 1)
- BHMT2 (betaine--homocysteine S-methyltransferase 2)
- COL4A3 (collagen type IV alpha 3 chain)
- COPB2 (coat protein complex I subunit beta 2)
- CPNE6 (copine 6)
- DNAJC4 (DnaJ heat shock protein family (Hsp40) member C4)
- DOCK6 (dedicator of cytokinesis 6)
- DRD1 (dopamine receptor D1)
- EEF1D (eukaryotic translation elongation factor 1 delta)
- ELOC (elongin C)
- ERG28 (ergosterol biosynthesis 28 homolog)
- FLJ11292
- GNAO1 (G protein subunit alpha o1)
- GORASP2 (golgi reassembly stacking protein 2)
- HPCAL4 (hippocalcin like 4)
- HS3ST3A1 (heparan sulfate-glucosamine 3-sulfotransferase 3A1)
- ICAM3 (intercellular adhesion molecule 3)
- LPCAT4 (lysophosphatidylcholine acyltransferase 4)
- MELK (maternal embryonic leucine zipper kinase)
- NALF2 (NALCN channel auxiliary factor 2)
- NR4A2 (nuclear receptor subfamily 4 group A member 2)
- NSUN5 (NOP2/Sun RNA methyltransferase 5)
- PFKL (phosphofructokinase, liver type)
- PLXNA1 (plexin A1)
- RBKS (ribokinase)
- RETREG2 (reticulophagy regulator family member 2)
- RFPL2 (ret finger protein like 2)
- SPINK2 (serine peptidase inhibitor Kazal type 2)
- SSTR3 (somatostatin receptor 3)
- TP53BP1 (tumor protein p53 binding protein 1)
- TUBB6 (tubulin beta 6 class V)
- YRDC (yrdC N6-threonylcarbamoyltransferase domain containing)
